Gene set: GATA6 KO MOUSE GSE47049 CREEDSID GENE 2225
Species: Mus musculus
Database: Enrichr library TF Perturbations Followed by Expression
Study: GSE47049
Set type: genes differentially expressed after knockdown, knockout, mutation or overexpression of the named gene
Resource: http://www.ncbi.nlm.nih.gov/geo/

Up-regulated or higher (287):
Abca1, Actb, Actg1, Actr2, Adam9, Adgre5, Akr1a1, Ankrd13a, Anxa2, Anxa3, Anxa5, Ap2m1, Ap2s1, Ap3s1, Apobec1, Arf6, Arg1, Arhgef3, Arpc1b, Arpc2, Arpc3, Arpc5, Arrdc3, Atp1b3, Atp5f1b,
Atp5mc3, Atp6ap2, Atp6v0c, Atp6v0d1, B2m, Blvra, Blvrb, Bst1, C1qa, C1qb, C1qc, Calm1, Calml4, Capg, Capza1, Capzb, Ccl24, Ccr2, Cd163, Cd302, Cd38, Cd48, Cdc42, Cdk8, Ceacam1,
Cebpb, Cerk, Cfl1, Clec10a, Clec2d, Clint1, Clta, Cltc, Cmtm3, Cmtm6, Comt, Cox5a, Crip1, Csf1r, Cstb, Ctsb, Ctsd, Ctsl, Ctsz, Cyfip1, Dazap2, Dbi, Degs1, Dennd4c, Dennd5a,
Dipk1a, Dmac1, Dnajc10, Dse, Dusp6, Dynll1, Ehd1, Ehd4, Eif4a1, Eif5a, Emp1, Emp3, Ephx1, Eps8, F13a1, F7, Faim, Fam234a, Fam43a, Fcer1g, Fcgr2b, Fcgr4, Fcgrt, Fkbp1a, Fli1,
Folr2, Fpr1, Frmd4b, Fth1, Gabarap, Galnt7, Gdi2, Gdpd3, Gltp, Glud1, Glul, Cycs, Gmfg, Gng10, Gngt2, Gnpda1, Gns, Gprc5b, Gpx1, Grn, Gstp1, GVINP1, Hal, Hint1, Hmox1,
Hopx, Hprt1, Hpse, Hsd17b4, Hsp90aa1, Hspa1b, Hspa8, Idh1, Ifi30, Ifitm2, Ifitm3, Ifngr1, Igfbp4, Il2rg, Iqgap2, Itm2b, Kctd12, Mpp1, Klf4, Klhl9, Lamp1, Lamp2, Lamtor1, Laptm4a, Ldha,
Lgals1, Lgals3, Lipa, Litaf, Lmo2, Lsp1, Ltc4s, Lyve1, Macroh2a1, Maf, Mafb, Malat1, Map1lc3b, Marco, Mcl1, Mcub, Mertk, Metrnl, Morf4l1, Mrc1, Psap, Mtpn, Mtss1, Myl12a, Myl6,
Mylip, Myo7a, Naa20, Ncf1, Ncf4, Ndfip1, Ninj1, Nme2, Nptn, Nrp1, Nrros, Osbpl11, P2ry6, Padi4, Pepd, Pfn1, Picalm, Pigq, Pla1a, Plin2, Pltp, Plxnd1, Pnp, Ppia, Prdx1,
Prdx5, Prr13, Cap1, Prxl2b, Psma4, Psma7, Psmd6, Ptgr1, Ptprc, Pmp22, Rab11a, Rab11fip5, Rab8b, Ramp3, Ran, Rap1a, Rap1b, Raph1, Rbm7, Rbpj, Rcn3, Rhoa, Rhoq, Rilpl2, Rin2,
Rnf145, Rps27l, Rps29, Rragc, Rsrp1, S100a10, S100a4, SAA3P, Sap30, Sat1, Saxo6, Sdcbp, Sdhb, Selenof, Selenop, Sell, Sem1, Sema4a, Serinc3, Sesn1, Sgk1, Sgpp1, Sh3bgrl, Slc11a1, Slc25a3,
Slc25a5, Slc28a2, Slc6a6, Slc72a1, Smagp, Smim15, Smpdl3a, Snx2, Snx3, Snx5, Stard8, Tbxas1, Tcn2, Tgfbi, Tgfbr2, Timp2, Tkt, Tmem106a, Tmem165, Tmem37, Tmem50a, Tmsb4x, Tpp1, Tpt1, Tsc22d3,
Tspan14, Tspo, Tuba1a, Txnip, Ubc, Vamp3, Vamp8, Vcp, Vim, Ywhab, Ywhah, Zfp36l2

Down-regulated or lower (233):
Ndufa1, Vkorc1, Cyrib, Kxd1, Wnt2, Mcemp1, Rpl36, Cxcl13, Rpl3, Rack1, Pde3b, Klhl6, Ifi27, Hexa, Rps23, Tmem176b, Rpl17, Apoc1, Rps21, Uqcrh, Niban2, Dapp1, Rps19, Tnfaip8, Rplp0,
Rpl27, Rps3, ADGRE4P, Rpl18, Ggh, Ppib, Rpl15, Fabp5, Rpl14, Apobr, Rpl22, Rgs18, Rpl18a, Lgmn, Cytip, Rps24, Man2a1, Rpl32, Snrpe, Socs3, Mgst1, Mpeg1, Alox15, Hgsnat, Zfp36,
Il5, Rpl7a, Ckb, Rpl9, Cfp, Ssh2, Man2b1, Cd81, Lamtor4, Rps18, Cav2, Ndufb11, Crlf2, Taldo1, Ddost, Lpcat2, Cd5l, Tagln2, Rpl38, Cav1, Selp, F5, Aspa, Nt5e, Tox2,
Rpl28, Adam8, Cd93, Eif3i, Dnajb9, C4b, Arsa, Sdf4, Rpl35a, Pla2g7, Rabac1, Prg4, Icam2, Ero1a, Itgb2, Ank1, Garnl3, Vsig4, Id2, Rps5, Plod3, Rps2, Arrb2, Ndufa6, Rps26,
Ier2, Eif4a2, Ptgs1, Rpl23, Bsg, Fos, Tent5a, Fscn1, Cald1, Cd68, Igf1, Rprm, Dennd4a, Ltbp1, Slc61a1, Npm1, Rpl7, Rps12, Rpl34, Rpl11, Myadm, Slpi, Fzd1, Pebp1, Lrg1,
Rpl41, Gas5, Rnf144b, Rps25, Ssr4, Csf3r, Selplg, Ptpre, Fuca1, Rpl27a, Rpl4, Snrpg, Srgn, Rpl35, Rpl26, Thbs1, Rps8, P4hb, Plxdc2, Tgfb2, Sdf2l1, Hmgn1, Irf2, Pros1, Fau,
Eef1g, Ecm1, Glb1, Rps7, Fxyd5, Fabp4, Mfge8, Apoc2, Rps15, Flnb, Alox5ap, Neat1, Ctss, Rpsa, Rpl6, Rps9, Rpl13, Ccdc12, Ndufa3, Ptgis, Lpl, Rpl37a, Cybb, Stk10, Rps17,
Itm2c, Pdcd4, Gbp3, Rpl5, Rpl13a, Cd9, Itga6, Clec4e, Tspan13, Eef1b2, Zfp36l1, Khk, Rplp2, Hp, Nucb2, Cd300ld, Fgfr1, Rpl12, Ptger4, H2az1, Rps27a, Serpinb2, Rps15a, Itgb1, Rgs10,
Xbp1, Cst3, Rpl21, Ccnd1, Derl1, Cd24a, Apoe, Egr1, Cmas, Rps14, Evi5, Fn1, Tyrobp, Emilin2, Rpl10a, St3gal5, Rpn2, Crtap, Nucb1, Timd4, Adgre1, Rgs2, Rpl8, Rpl23a, Rpl36a,
Rps28, Emilin1, Atp10d, Laptm5, Rps10, Plek, Cotl1, Ctse
